# Prc2 Antagonizes Gtl2-Rian-Mirg Locus GSE58414 1

Organism: Mus musculus
Source: Enrichr library RNAseq Automatic GEO Signatures Mouse
Set type: genes differentially expressed between conditions of a GEO RNA-seq study

Up-regulated or higher (250):
Sting1, Hopx, Ccnd3, Rplp0, Upk2, Mgat3, Slc6a1, Josd2, Ccl27a, Pcsk6, Epcam, Adgrb1, Zic1, Eln, Ankrd35, Amz1, Nynrin, Zfp979, Meis1, Scp2, Kirrel2, Cyp2c39, CN725425, Coro2b, Aim2,
Mapk8ip1, Gm9726, A930004D18Rik, Lacc1, Gm6750, Cggbp1, Elovl6, Zc3h12a, Aplp1, Ptprk, Apoe, Cbr3, Plcd1, Ift46, Peg3, Plod1, Mocos, Clmp, Gm5709, Nudt4, Nme6, Syt2, Gm17782, Ivd, Zfp534,
Miip, Tceanc2, Ipo5, Shank1, Sox7, Ltbp4, B3glct, Ldoc1, Mt2, Ckap4, 2210409E12Rik, Magec2, Robo4, Galnt6, Pmaip1, Ankrd34a, Rps3a1, Pigt, Dock9, 1700030C10Rik, Mapt, Flg, BC024978, Apoa2, Rpl34,
Rassf9, Rcbtb2, Epas1, Gcnt3, Cyp2s1, Septin1, Apoc2, Tcerg1l, Mid1-ps1, Grb10, Hmga1, Gpx2, Olig1, Tex15, B4galnt4, Dnase2a, Ap1m2, Tnfrsf8, Nfkb1, Pik3cd, Wfdc2, Plet1, Irf2bpl, Nr0b1, Gc,
Shisa8, Tchh, Mylpf, Meiosin, Haus4, Slc52a3, Gtf2f2, Zfp268, Tagap1, Urah, Pdpn, Slc4a10, Laptm5, Pop4, Ggt1, Slc39a4, Rint1, Mcam, Itpk1, Etv4, Cenpm, Ass1, Ercc2, Six1, Gm13140,
Filip1, Tpt1, Tbx20, Echdc2, Mt1, Eif3j1, Tsc22d1, Vax2, Nlrp4f, Myo7a, GM21967, Tmem68, Nherf1, Dmc1, Mpzl2, Olig2, Ncoa4, C1qtnf1, Klhdc4, Glyatl3, Gpr180, Itm2b, Klhl9, Nptx2, Tdpoz6,
Esyt1, Rnaset2b, Spry2, Agtrap, Calca, Sh3bp4, Gpa33, Thyn1, Cry1, Kctd1, Tcf15, Rabl2, Grm6, Plpp3, Afm, AU015836, Tgds, Atf4, Cox7b2, Slc6a14, Hspa8, Sfrp1, Poglut1, Rap1gap2, Hipk2,
Hrnr, Cd209d, Rrbp1, Zfp619, Atp2a3, Itpkc, H2-T5, Mup9, Radx, Zfp987, Celf4, Dsg3, Tcte2, Rusc2, Abca1, Hmgb1, Meox1, Pgap6, Mras, Dsg2, Acaa2, Hao1, Ube2l6, Hal, Capza1,
Tbc1d13, Slc51a, Rbm47, Tmprss11f, Esd, Gfod1, Meis2, Rpl30, Rpl29, Csrp2, Eno1, Nup62cl, Ssc4d, Nectin1, Zfp989, Pcolce, Satb2, Pmm1, Lama1, Metrn, Htra1, Pkhd1l1, Tbx3, Skida1, Pnp2,
Fmn2, Kpna2, Niban1, Arcn1, Ubd, Mup18, Klf5, Nlrx1, 5730507C01Rik, Mkrn1, Pts, Rapgef3, Rnf17, Lpar6, Elobl, Tmprss12, Ror2, Slc1a5, Sptbn4, Rab25, Aunip, Plxnc1, Dapk1, Sox21, Ptk2b

Down-regulated or lower (250):
Calb2, Gm5869, Gm3508, Adam23, Mamdc2, Gm5855, Tceal5, Glrx, 2610005L07Rik, Gm12222, Alyreffm15, Nxf3, Slit3, Ablim1, Alyreffm13, Bahcc1, Gstp2, Nlrp9b, St6gal2, Gli2, Krt19, Irs1, Elmo1, Gm19587, Rai1,
Myof, Pmp22, Pappa, Ets1, Crocc2, Palld, Flt1, Gm12245, Gm3020, Zfp42, Kcnj3, Prom1, Eif3s6-ps4, Col12a1, Gm12345, Gm3375, Cyfip2, Rps3a2, Gm7809, Gm18551, Plin2, Ltb, Ptch1, Eif3s6-ps2, Sprr2a2,
CAAA01147332.1, Rgs17, Ktn1, Rpl15-ps6, Eif1ad3, Gab1, Alyreffm17, GM21293, Lsp1, Gm13456, Rpl15-ps2, Alyreffm14, Trav5-2, Gm15459, Rtraf-ps, Utrn, Gm14094, Zfy1, Cd59a, Cd248, AC152063.15, Ppp2r2c, Gm3096, Gm3558, Gm5292,
Rtl1, Eno1b, Scd2, Rpl34-ps1, Nudt12, Tnc, Gm8116, Gm3373, As3mt, Vcan, Fkbp6, Gsap, Soat1, Mmrn2, Gm6685, Ankrd1, Wdfy1, Heg1, Capza1-ps1, Zscan4c, GM13225, Hhip, Arhgef38, Sh3pxd2a, Gm16425,
Serpinh1, Ddx3y, Gm15703, Gm10259, Myh10, Pnma5, Arhgap30, Slc39a8, Gm12663, Prtg, Gm5575, Col1a2, Tmem64, Anxa5, Fbxo15, Cyp2c69, Rpl10l, Dcstamp, Uty, Cdkn1a, Gm10340, Kpna2rt, Gbp7, Alyreffm16, Wls,
Gm8276, Tdgf1-ps1, Ezh2, Zscan4f, Fads2, Dsc2, Gm13410, Slfn10, Capn3, Usp26, Rnf26rt, Fubp1, Gm11868, Irf1, Kif1a, Isg15, Xlr3a, Zdhhc9, Ly6a, Nid2, Gm15574, Pcna-ps2, Eif5al3-ps, Cdhr1, Rtn3,
Xlr4a, Gm10709, Lamtor3l, Thsd7a, Rragd, Gm6257, Fmr1nb, Eif2s3y, Cd276, Gm6166, Slfn9, Gm14150, Tdg-ps2, Sgo2b, Fxyd6, Lpgat1, Gm10182, AI429214, Slc4a5, Rpl39l, Ubash3a, Bmp1, Gm8210, Gm15195, Triml2,
Tdg-ps, Gm2974, Cysltr2, Parp10, Sash1, Gm5828, Nrp2, RP23-179K7.3, Fgfr1, Anxa1, Slc38a4, Dzip1l, Gm3194, Uba1y, Col5a2, Col8a1, Gm6123, Klf2, Mcf2, Gm3411, Fn1, Jak2, Epb41l3, Plekha2, Hdac1-ps,
Xlr3b, Ms4a14, Gm13841, Traip, Gm10406, Dnah8, Axl, Pdcl2, Zeb2, Gm6733, Gm5874, Tcaf1, Igf1r, Gm12901, Dpys, Bhlhe40, Gm8022, Col5a1, Zfp607b, Gm3453, Col1a1, Impact, Dnajc5g, Rps3a3, RP24-229E19.1,
Gm7224, Gm6916, Rpl3-ps1, Tro, RP23-74O12.6, Wdr64, Ccnb1ip1, Timp2, Kbtbd11, Trh, Gm8420, Gm10409, Epha4, Col6a4, Aplnr, Jak3, Gm10036, Gm12191, Gm11677, Gm15442, Prrc1, Gm7125, Gpi-ps, Zfp264, Gm21489

Study: GSE58414
